# BRD-K65182930_NVP-AUY922_BT20_24_h_0.04_um

Organism: Homo sapiens
Source: Harmonizome dataset LINCS L1000 CMAP Signatures of Differentially Expressed Genes for Small Molecules
Set type: small molecule perturbation
Association: gene-small molecule associations by differential expression of gene following small molecule perturbation
Measurement: gene expression by L1000 assay

Increased expression (37):
1060P11.3, AURKA, BCL2A1, CA12, CCDC28A, CDK19, CHI3L1, CIT, CKS2, COL2A1, COL3A1, CXCL8, DUSP2, ENPP2, GPC3, GPNMB, HSPA1A, HSPA8, IGKV4-1, JMJD6, LAMC1, LRBA, ME1, MS4A1, NEBL,
OXTR, PRDX6, PTN, RAB21, SELENBP1, SELENOP, SLC16A4, SMAD3, SOD1, TNS1, TOMM70, UGCG

Decreased expression (59):
- PNP (purine nucleoside phosphorylase)
- GADD45B (growth arrest and DNA damage inducible beta)
- SNAI2 (snail family transcriptional repressor 2)
- ACD (ACD shelterin complex subunit and telomerase recruitment factor)
- TPM1 (tropomyosin 1)
- NRIP1 (nuclear receptor interacting protein 1)
- CFD (complement factor D)
- RNF128 (ring finger protein 128)
- CLC (Charcot-Leyden crystal galectin)
- WNT5A (Wnt family member 5A)
- ANXA1 (annexin A1)
- PHLDA1 (pleckstrin homology like domain family A member 1)
- HELLS (helicase, lymphoid specific)
- S100A11 (S100 calcium binding protein A11)
- LYZ (lysozyme)
- PLK2 (polo like kinase 2)
- VCAN (versican)
- GFOD1 (Gfo/Idh/MocA-like oxidoreductase domain containing 1)
- GINS2 (GINS complex subunit 2)
- HHEX (hematopoietically expressed homeobox)
- MAFB (MAF bZIP transcription factor B)
- FCN1 (ficolin 1)
- CAPN2 (calpain 2)
- AMIGO2 (adhesion molecule with Ig like domain 2)
- TOR1A (torsin family 1 member A)
- HOMER3 (homer scaffold protein 3)
- CDC45 (cell division cycle 45)
- CD24 (CD24 molecule)
- POLE2 (DNA polymerase epsilon 2, accessory subunit)
- AKAP12 (A-kinase anchoring protein 12)
- CD302 (CD302 molecule)
- CAMK2N1 (calcium/calmodulin dependent protein kinase II inhibitor 1)
- IRAK1 (interleukin 1 receptor associated kinase 1)
- NQO2 (N-ribosyldihydronicotinamide:quinone dehydrogenase 2)
- NFIB (nuclear factor I B)
- ABCC3 (ATP binding cassette subfamily C member 3)
- ACTN1 (actinin alpha 1)
- INHBA (inhibin subunit beta A)
- GADD45A (growth arrest and DNA damage inducible alpha)
- HLA-DQA1 (major histocompatibility complex, class II, DQ alpha 1)
- ZFPM2 (zinc finger protein, FOG family member 2)
- TSPAN4 (tetraspanin 4)
- FOSL1 (FOS like 1, AP-1 transcription factor subunit)
- IER3 (immediate early response 3)
- CILP (cartilage intermediate layer protein)
- CHST15 (carbohydrate sulfotransferase 15)
- SCAND1 (SCAN domain containing 1)
- ALDH1A3 (aldehyde dehydrogenase 1 family member A3)
- PRIM1 (DNA primase subunit 1)
- ANPEP (alanyl aminopeptidase, membrane)
- THBS1 (thrombospondin 1)
- MTSS1 (MTSS I-BAR domain containing 1)
- KRT23 (keratin 23)
- DTL (denticleless E3 ubiquitin protein ligase adapter)
- EIF5A (eukaryotic translation initiation factor 5A)
- SFN (stratifin)
- TFPI2 (tissue factor pathway inhibitor 2)
- CCN1 (cellular communication network factor 1)
- NRP1 (neuropilin 1)
